Organism: Mus musculus
Source: KEA3, kinase perturbations GEO library
Content: genes that change after a single kinase is perturbed (GEO study)

Genes (255):
Hdgf Actb Dctd Odc1 Des Rpl41 Hmgb2 Ccdc86 Ssr2 Guca2b Ctps1 Snrpd2 Srsf1 Sec13 Rpl36al Timm17a Farsb Hmgn2 Hmgn1 Prelid3b Snrpd3 Ybx1 Alyref Pmp22 Fmo1
Selenoh Fst Hat1 Eif3g Cxcl14 Rab32 Hspa8 Nop10 Pfdn2 Chchd1 Nt5dc2 Lsm3 Rpl38 Cebpb Zyx Phb2 Tnfrsf12a mt-Cytb Gja1 Psmc4 Ndufa10 Rpa1 Ldha Rpl12 Aprt
H2ac20 Phf5a Tuba1b Cox6a1 Csrp2 H2ac11 Gspt1 Ptn Syvn1 Ndufab1 Uhrf1 Smn1 Pno1 Psmb4 Ppia Mthfd2 Acod1 Gars1 Ass1 Hint1 P4ha2 Slc6a6 Rpn2 Actg2 Sct
Tnfaip1 H2ac15 Uqcr10 S100a8 Psma7 Rpl35 Tubb5 Cct6a Mt1 Nmt1 Pgp Ube2o Tubb4b Anxa2 Prss28 Ddx39b Id1 Rpl9 Fhl1 Aoc1 Rplp1 Dcakd Fkbp4 Niban2 Parm1
Tmem97 Ngef Morf4l2 Bzw2 Atp5f1b Dio3 H2ac10 Pbk Psmb3 Calm3 Lamc1 Eif5a Tac2 Lsm8 Srsf2 Rsl1d1 Dctpp1 Sav1 Eef1g Jmjd6 Nme1 H2ac13 Serpinh1 Eif4h Nup205
Hnrnpc Nhp2 Cox10 Ostf1 Appbp2 Maged1 Rps11 1810055G02Rik Gm10145 Mapre1 Pcbp4 Gdf10 Hspb8 H2ac22 Mfn2 Prss29 G3bp1 Srm Limk1 Prmt1 Fen1 H2ac7 Prkg2 Rrm2 H2ac12
Anxa3 Rps27a C1qbp Timm8a1 Tbcb Psmc5 Srsf7 Eef1e1 Coxfa4 Bag3 Mpi Ppa1 Ppp2ca Psat1 Actn1 Ndufv1 Hnrnpab Vcp Eif4a3 Cdv3 Ubb Mif Pum3 Etf1 Cryab
Eif3d Mdh2 Gtpbp4 Mrps17 Mrps12 Gpx3 Atp5f1c Plk1 Gar1 H2az1 Psmc2 Thyn1 Snrpd1 Cct3 Cdca7 Erh Hspa9 Psma2 Ubb-ps Cstb Rrp12 Ubap2 Mrpl12 Nudc Dgat2
Ets2 Pkdcc Ppif Pim3 Slc30a2 Hspd1 Pak4 Acly Rps15 Tubb6 Tufm Atp5mc3 Sipa1l1 Rps27l Eif4a1 Ly6a Pa2g4 Mcm5 Adissp Tagln2 Lmna Prss35 Arpc5 Prdx2 Npy
Ranbp1 Cnih4 Exosc1 Psmd1 Rangap1 Hsph1 Sif1 Gfer Mrto4 Dynll1 Tfdp1 Ndufb6 Strap Xpnpep1 Eno1 Krtcap2 Mak16 Cyc1 Slc25a5 Gjb2 Polr2l Ppid Adora2b Dnajb1 Rpl27
HIST1H2AP Spink1 Trmt61a Stip1 Uqcrc2

Set: ACVR1 KO MOUSE GSE46689 SAMPLE 2520
